Gene set: CRCGN016_MCF10A.WT.HP_24H:G01
Species: Homo sapiens
Database: Harmonizome dataset Carcinogenome Chemical Perturbation Carcinogenicity Signatures
Description: theophylline 101.98 um perturbation at 24 h in MCF10A.WT.HP (Carcinogenome)
Set type: small molecule perturbation
Association: gene-small molecule perturbation associations by differential expression of gene following small molecule perturbation
Measurement: gene expression by L1000 assay

Increased expression (25):
C2CD2 SLC37A4 PPARG TBPL1 ID2 ABCB6 TIAM1 PNPO AGR2 C1QB DENND2D TCTA TRAPPC4 RGS2 PRR7 PIBF1 ID1 SYNGAP1 LPCAT1 MAPKAPK5 C1QA THADA MMP1 CP RCE1

Decreased expression (38):
- DSG2 (desmoglein 2)
- TIMM9 (translocase of inner mitochondrial membrane 9)
- TNIP1 (TNFAIP3 interacting protein 1)
- IARS2 (isoleucyl-tRNA synthetase 2, mitochondrial)
- MRPS2 (mitochondrial ribosomal protein S2)
- PCCB (propionyl-CoA carboxylase subunit beta)
- RXYLT1 (ribitol xylosyltransferase 1)
- PPP1R26 (protein phosphatase 1 regulatory subunit 26)
- DNM1L (dynamin 1L)
- CNTN1 (contactin 1)
- KRT14 (keratin 14)
- CTNND1 (catenin delta 1)
- YARS2 (tyrosyl-tRNA synthetase 2)
- LGALSL (galectin like)
- VPS72 (vacuolar protein sorting 72 homolog)
- ACTR10 (actin related protein 10)
- DUSP14 (dual specificity phosphatase 14)
- RNF208 (ring finger protein 208)
- MLANA (melan-A)
- NSG1 (neuronal vesicle trafficking associated 1)
- PAEP (progestagen associated endometrial protein)
- MSMO1 (methylsterol monooxygenase 1)
- RFTN1 (raftlin, lipid raft linker 1)
- CLCNKA (chloride voltage-gated channel Ka)
- TRAF1 (TNF receptor associated factor 1)
- KIFAP3 (kinesin associated protein 3)
- DYRK4 (dual specificity tyrosine phosphorylation regulated kinase 4)
- PPP1R13L (protein phosphatase 1 regulatory subunit 13 like)
- TYR (tyrosinase)
- PLS3 (plastin 3)
- SINHCAF (SIN3-HDAC complex associated factor)
- SMYD2 (SET and MYND domain containing 2)
- EIF3D (eukaryotic translation initiation factor 3 subunit D)
- DCT (dopachrome tautomerase)
- MATN2 (matrilin 2)
- ARHGEF5 (Rho guanine nucleotide exchange factor 5)
- NCF4 (neutrophil cytosolic factor 4)
- OPTN (optineurin)
